Gene list: Esmolol (hydrochloride)_BT-474
Species: Homo sapiens
Database: Harmonizome dataset Tahoe Therapeutics Tahoe 100M Perturbation Atlas
Description: Esmolol (hydrochloride) perturbation in BT-474 cell line (Tahoe Therapeutics)
Set type: drug perturbation
Association: gene-drug perturbation associations by differential expression of gene following drug perturbation
Measurement: gene expression by RNA-seq

Increased expression (100):
ERBB2, SRCIN1, VMP1, CEP250, CATSPERB, FTH1, NCOA3, THSD4, ZMYND8, LASP1, LPP, ITGA3, FBXL20, LUC7L3, ANKRD36C, AGAP1, CEMIP, TRIO, PIP4K2B, ACTG1, HSPA8, PRRC2B, DTNA, ACACA, MYH9,
POTEF, SHROOM3, KIAA1217, MCL1, ACSS2, NEDD4L, PDLIM5, CLTC, SMYD3, HMGCS1, ARIH1, KMT2C, KRT19, TOM1L1, PLEC, FNDC3A, P4HB, ENAH, KIF1A, UNC13B, SET, LIMCH1, SPTAN1, RAB22A, VEGFA,
EHMT1, WAC, MSI2, ASCC3, VCP, MYO1B, DHX15, PTPRK, MLPH, EGFR, ACTN4, SHANK2, PBX1, SERPINA3, SLC22A23, LOC112694756, NIBAN2, APP, STARD3, YAP1, KRT8, ANKRD12, NCOR2, VPS13B, RBM25,
HLA-C, SAMD12, KIF16B, SCD, SYNRG, MMP24OS, MUC6, PRRC2A, SRRM2, AKAP9, FADS2, GOLGB1, GSE1, CWC25, UQCC1, NABP1, SEC23A, EIF4G1, TMEM45B, NCOA6, NEBL, TRAPPC9, RPS2, FASN, FLNA

Decreased expression (100):
HSPA5, RPL23, YWHAB, PTMA, RPL35A, TMSB10, MT2A, HSP90B1, CALM1, TPT1, AHNAK, MYO6, RPS24, TCN1, IER3, TMEM123, VIM, MDM2, CCNI, CALM2, PARP1, ANLN, RPS6KA3, RPLP1, ZNF217,
PDE4D, RPS19, LMAN1, RPL19, ERO1A, HNRNPU, MARCKS, ALCAM, TUBB, YBX1, NUCKS1, PABPC1, UBE2K, HIF1A, NAMPT, PRKDC, PMEPA1, SLC25A37, ZCCHC2, PERP, CYP1B1, PNRC1, RPS8, EXT1, PIK3R3,
CENPF, ASPM, FN1, STK17A, PRR11, RPLP0, RPL31, MCTP1, ASPH, VPS13C, MAP4, STC1, CCT4, DNAJA1, HMGB1, RESF1, STAU1, TXNRD1, ARPC2, RPL34, STK4, AKAP12, SLMAP, CRYBG1, TIPRL,
DSG2, MAP3K20, TAF1D, PFDN4, ACTR2, SPDYA, ARFGEF2, EIF1, SLFN5, EIF3E, TXNIP, CAPZA1, RPS14, CTDSPL2, PJA2, CCDC47, EMP1, DPYD, NEK7, ARL5B, TM9SF3, MAPK8, NFKB1, GLG1, ASAP2
